# etofylline-2256

Organism: Homo sapiens
Source: Harmonizome dataset CMAP Signatures of Differentially Expressed Genes for Small Molecules
Set type: small molecule perturbation
Association: gene-small molecule associations by differential expression of gene following small molecule perturbation
Measurement: gene expression by microarray

Increased expression (99):
- OR10J1 (olfactory receptor family 10 subfamily J member 1)
- CACNG1 (calcium voltage-gated channel auxiliary subunit gamma 1)
- CARTPT (CART prepropeptide)
- DYNC1LI2 (dynein cytoplasmic 1 light intermediate chain 2)
- UBA6 (ubiquitin like modifier activating enzyme 6)
- SMR3A (submaxillary gland androgen regulated protein 3A)
- GNG11 (G protein subunit gamma 11)
- CYP2C9 (cytochrome P450 family 2 subfamily C member 9)
- PCDHB12 (protocadherin beta 12)
- LCOR (ligand dependent nuclear receptor corepressor)
- SIRT5 (sirtuin 5)
- SKAP1 (src kinase associated phosphoprotein 1)
- SOX2 (SRY-box transcription factor 2)
- NRG1 (neuregulin 1)
- NUP50 (nucleoporin 50)
- SLC16A3 (solute carrier family 16 member 3)
- IGLV3-19 (immunoglobulin lambda variable 3-19)
- ASAP3 (ArfGAP with SH3 domain, ankyrin repeat and PH domain 3)
- SLC7A11 (solute carrier family 7 member 11)
- COX6A2 (cytochrome c oxidase subunit 6A2)
- FCMR (Fc mu receptor)
- TLN2 (talin 2)
- MBD1 (methyl-CpG binding domain protein 1)
- TRHDE (thyrotropin releasing hormone degrading enzyme)
- SLC52A1 (solute carrier family 52 member 1)
- TRPC1 (transient receptor potential cation channel subfamily C member 1)
- CHD5 (chromodomain helicase DNA binding protein 5)
- APBA3 (amyloid beta precursor protein binding family A member 3)
- ACTL8 (actin like 8)
- LAMP1 (lysosome associated membrane protein 1)
- NNAT (neuronatin)
- PAK6 (p21 (RAC1) activated kinase 6)
- IFT27 (intraflagellar transport 27)
- LDHB (lactate dehydrogenase B)
- TNFAIP3 (TNF alpha induced protein 3)
- STOML1 (stomatin like 1)
- PTPN11 (protein tyrosine phosphatase non-receptor type 11)
- PML (PML nuclear body scaffold)
- NKX2-8 (NK2 homeobox 8)
- ITPR1 (inositol 1,4,5-trisphosphate receptor type 1)
- INSR (insulin receptor)
- RNF126P1 (ring finger protein 126 pseudogene 1)
- FRAS1 (Fraser extracellular matrix complex subunit 1)
- FAM30A (family with sequence similarity 30 member A)
- HYAL3 (hyaluronidase 3)
- DMWD (DM1 locus, WD repeat containing)
- NR5A2 (nuclear receptor subfamily 5 group A member 2)
- LOC157562
- ACSBG1 (acyl-CoA synthetase bubblegum family member 1)
- PARP3 (poly(ADP-ribose) polymerase family member 3)
- PSMB9 (proteasome 20S subunit beta 9)
- STAT2 (signal transducer and activator of transcription 2)
- SLC6A6 (solute carrier family 6 member 6)
- HDAC7 (histone deacetylase 7)
- TP53I11 (tumor protein p53 inducible protein 11)
- TBX5 (T-box transcription factor 5)
- BMP10 (bone morphogenetic protein 10)
- SPON1 (spondin 1)
- YTHDC2 (YTH N6-methyladenosine RNA binding protein C2)
- TRIM29 (tripartite motif containing 29)
- CACNB1 (calcium voltage-gated channel auxiliary subunit beta 1)
- COL6A1 (collagen type VI alpha 1 chain)
- SAFB2 (scaffold attachment factor B2)
- GJA4 (gap junction protein alpha 4)
- TRIM38 (tripartite motif containing 38)
- TNFRSF25 (TNF receptor superfamily member 25)
- SLC2A5 (solute carrier family 2 member 5)
- MAGEA3 (MAGE family member A3)
- NUP88 (nucleoporin 88)
- ADGRB2 (adhesion G protein-coupled receptor B2)
- AKR1C2 (aldo-keto reductase family 1 member C2)
- VIPR1 (vasoactive intestinal peptide receptor 1)
- PIK3CD (phosphatidylinositol-4,5-bisphosphate 3-kinase catalytic subunit delta)
- SEMA6B (semaphorin 6B)
- PTPN1 (protein tyrosine phosphatase non-receptor type 1)
- AKR1B10 (aldo-keto reductase family 1 member B10)
- PRKCI (protein kinase C iota)
- DGKG (diacylglycerol kinase gamma)
- CLEC1A (C-type lectin domain family 1 member A)
- BEST1 (bestrophin 1)
- MFSD6 (major facilitator superfamily domain containing 6)
- CFAP69 (cilia and flagella associated protein 69)
- GMPR (guanosine monophosphate reductase)
- DTNB (dystrobrevin beta)
- SCUBE3 (signal peptide, CUB domain and EGF like domain containing 3)
- CD70 (CD70 molecule)
- NFATC1 (nuclear factor of activated T cells 1)
- MAPK8IP1 (mitogen-activated protein kinase 8 interacting protein 1)
- RPS6KA2 (ribosomal protein S6 kinase A2)
- FGL2 (fibrinogen like 2)
- AKAP13 (A-kinase anchoring protein 13)
- CCL27 (C-C motif chemokine ligand 27)
- C10orf95 (chromosome 10 open reading frame 95)
- YTHDC1 (YTH N6-methyladenosine RNA binding protein C1)
- SPOCK2 (SPARC (osteonectin), cwcv and kazal like domains proteoglycan 2)
- ERAP1 (endoplasmic reticulum aminopeptidase 1)
- CDK6 (cyclin dependent kinase 6)
- CACNA1I (calcium voltage-gated channel subunit alpha1 I)
- INHBE (inhibin subunit beta E)

Decreased expression (96):
ABHD18 AGPAT3 ASAP1-IT1 BGLAP BHLHE41 CACNA1H CACNA2D2 CATSPERZ CCDC186 CCNT1 CD34 CD83 CEMIP CES3 CLIP4 CRIP1 DDX6 DMTN DNAJA4 DNMT3A DSCAM ERCC6 FAM120C FAM186A FLJ11710
FOXI1 GABRR2 GADD45G GATC GLRA1 GLS2 GNG4 GSTCD GUSBP3 H1-3 HIVEP3 HOOK1 IL12RB1 ITPKB KDM8 LNPEP LTBP2 MAGEF1 MBTD1 MED18 MFAP2 MGC12488 MRPL41 MSANTD2 MTCP1
NCS1 NOCT ODAD2 OPA3 OR2F1 PCSK7 PIM2 PLEKHA6 POLL PRR14L PRRG1 PYCR3 RAB3A RASL11B RSF1 SCAI SCN1B SECTM1 SETD1A SGCG SKI SLC16A7 SLC30A3 SLC9A8 SPATA2L
SPIN1 SPRYD7 STIM1 TBC1D2 TGFBRAP1 TMEM242 TRAPPC14 TRIM21 TRPV1 USP5 VASH2 VIM WDR91 WFDC2 ZBTB33 ZBTB48 ZNF652 ZNF669 ZNF701 ZNF76 ZNF862
